Gene list: tanespimycin-1225
Species: Homo sapiens
Database: Harmonizome dataset CMAP Signatures of Differentially Expressed Genes for Small Molecules
Set type: small molecule perturbation
Association: gene-small molecule associations by differential expression of gene following small molecule perturbation
Measurement: gene expression by microarray

Increased expression (99):
ABCC3, AGR2, AHSA1, ALDH3B1, ALDOB, APOE, BAG3, BATF3, BTBD7, CA5BP1, CABIN1, CALR, CCN2, CD40, CDH15, CHORDC1, CPEB1, CREBZF, CTH, DHRS9, DIDO1, DIO2, DMBT1, DNAJA1, DNAJB1,
DNAJB4, DUSP1, EML2, EPS15L1, ESRRG, FBN2, FKBP4, FN1, FOXJ3, GIT2, GPR4, HERPUD1, HMOX1, HNRNPD, HOXA4, HSP90B1, HSPA1A, HSPA4L, HSPA5, HSPA6, HSPA8, HSPB1, HSPE1, HSPH1, IL7R,
ITSN1, KANSL1L, KRT6A, LAMA4, MANF, MAP3K7CL, MTNAP1, MYL4, NACA, NAGLU, NAP1L2, NPR3, NPRL2, OASL, PAFAH2, PDE12, PDZD2, PIP4K2B, PIP5K1A, PLA2G10, PLCB3, PTGES, PTP4A3, RFPL3, RGS2,
RGS4, RPL10, SAT1, SBNO2, SERPINH1, SH3TC2, SLC20A2, SLC24A1, SPTLC2, STIP1, STX16, STX7, SYNGR1, TGFB2, TIMM50, TMEM231, TMEM63A, TRANK1, UGT8, VWA8, WDR25, WWOX, ZBED2, ZFP64

Decreased expression (98):
- RRP9 (ribosomal RNA processing 9, U3 small nucleolar RNA binding protein)
- RPAP2 (RNA polymerase II associated protein 2)
- MXRA8 (matrix remodeling associated 8)
- RECQL4 (RecQ like helicase 4)
- DNAAF11 (dynein axonemal assembly factor 11)
- DHRS11 (dehydrogenase/reductase 11)
- DENND4B (DENN domain containing 4B)
- PEX13 (peroxisomal biogenesis factor 13)
- ZNF107 (zinc finger protein 107)
- XYLT2 (xylosyltransferase 2)
- SRGAP2 (SLIT-ROBO Rho GTPase activating protein 2)
- AFAP1 (actin filament associated protein 1)
- KBTBD4 (kelch repeat and BTB domain containing 4)
- MICALL2 (MICAL like 2)
- FZD3 (frizzled class receptor 3)
- ATG16L1 (autophagy related 16 like 1)
- PRPH (peripherin)
- KRT4 (keratin 4)
- NACC2 (NACC family member 2)
- PAQR4 (progestin and adipoQ receptor family member 4)
- SECTM1 (secreted and transmembrane 1)
- HMGA2 (high mobility group AT-hook 2)
- PTK6 (protein tyrosine kinase 6)
- SIM2 (SIM bHLH transcription factor 2)
- TIPARP (TCDD inducible poly(ADP-ribose) polymerase)
- MCM3AP-AS1 (MCM3AP antisense RNA 1)
- CTSK (cathepsin K)
- STIM1 (stromal interaction molecule 1)
- ZMYM3 (zinc finger MYM-type containing 3)
- RBM14 (RNA binding motif protein 14)
- ZNF143 (zinc finger protein 143)
- CABYR (calcium binding tyrosine phosphorylation regulated)
- TMBIM1 (transmembrane BAX inhibitor motif containing 1)
- KCNMB4 (potassium calcium-activated channel subfamily M regulatory beta subunit 4)
- MINDY3 (MINDY lysine 48 deubiquitinase 3)
- SPATA2L (spermatogenesis associated 2 like)
- ZNF84 (zinc finger protein 84)
- ZBTB44 (zinc finger and BTB domain containing 44)
- INAVA (innate immunity activator)
- PRKX (protein kinase cAMP-dependent X-linked catalytic subunit)
- RIPK1 (receptor interacting serine/threonine kinase 1)
- ZNF324 (zinc finger protein 324)
- MEX3C (mex-3 RNA binding family member C)
- GRAMD4 (GRAM domain containing 4)
- GBX2 (gastrulation brain homeobox 2)
- EGLN1 (egl-9 family hypoxia inducible factor 1)
- FAM222B (family with sequence similarity 222 member B)
- ZNF189 (zinc finger protein 189)
- ZNF354A (zinc finger protein 354A)
- NRGN (neurogranin)
- SEC61A2 (SEC61 translocon subunit alpha 2)
- ZNF232 (zinc finger protein 232)
- ID2 (inhibitor of DNA binding 2)
- LOC100127972
- OVGP1 (oviductal glycoprotein 1)
- E2F8 (E2F transcription factor 8)
- C1orf56 (chromosome 1 open reading frame 56)
- ATAD2 (ATPase family AAA domain containing 2)
- ANKRD36B (ankyrin repeat domain 36B)
- F3 (coagulation factor III, tissue factor)
- CSTF3 (cleavage stimulation factor subunit 3)
- ZSCAN5A (zinc finger and SCAN domain containing 5A)
- TRIM9 (tripartite motif containing 9)
- MOXD1 (monooxygenase DBH like 1)
- PRR15L (proline rich 15 like)
- CARD8 (caspase recruitment domain family member 8)
- FGF1 (fibroblast growth factor 1)
- SOWAHC (sosondowah ankyrin repeat domain family member C)
- TUFT1 (tuftelin 1)
- BCORL1 (BCL6 corepressor like 1)
- DSN1 (DSN1 component of MIS12 kinetochore complex)
- HLA-J (major histocompatibility complex, class I, J (pseudogene))
- TDRD7 (tudor domain containing 7)
- H2AC17 (H2A clustered histone 17)
- SFT2D2 (SFT2 domain containing 2)
- TTLL12 (tubulin tyrosine ligase like 12)
- USP18 (ubiquitin specific peptidase 18)
- DKFZP586I1420 (uncharacterized protein DKFZp586I1420)
- ZNF286A (zinc finger protein 286A)
- NME3 (NME/NM23 nucleoside diphosphate kinase 3)
- MATCAP2 (microtubule associated tyrosine carboxypeptidase 2)
- PLEKHM2 (pleckstrin homology and RUN domain containing M2)
- NOL12 (nucleolar protein 12)
- CLDN14 (claudin 14)
- DNAJC28 (DnaJ heat shock protein family (Hsp40) member C28)
- POMT1 (protein O-mannosyltransferase 1)
- SLC2A8 (solute carrier family 2 member 8)
- BMP4 (bone morphogenetic protein 4)
- DNMT3B (DNA methyltransferase 3 beta)
- CSNK2A2 (casein kinase 2 alpha 2)
- PCF11 (PCF11 cleavage and polyadenylation factor subunit)
- MFSD12 (major facilitator superfamily domain containing 12)
- BBS7 (Bardet-Biedl syndrome 7)
- KLF7 (KLF transcription factor 7)
- IER2 (immediate early response 2)
- B3GNT2 (UDP-GlcNAc:betaGal beta-1,3-N-acetylglucosaminyltransferase 2)
- HLX (H2.0 like homeobox)
- KDM3A (lysine demethylase 3A)
